# CPC014 A375 6H-hy-70061-10.0

Organism: Homo sapiens
Source: Enrichr library LINCS L1000 Chem Pert
Set type: genes differentially expressed after treatment with a drug or compound
Resource: https://clue.io/

Up-regulated or higher (34):
- ABI2 (abl interactor 2)
- ADCY2 (adenylate cyclase 2)
- ADH5 (alcohol dehydrogenase 5 (class III), chi polypeptide)
- AFF1 (ALF transcription elongation factor 1)
- AP2S1 (adaptor related protein complex 2 subunit sigma 1)
- ARHGEF3 (Rho guanine nucleotide exchange factor 3)
- ASAP2 (ArfGAP with SH3 domain, ankyrin repeat and PH domain 2)
- ATF4 (activating transcription factor 4)
- ATP6V0E1 (ATPase H+ transporting V0 subunit e1)
- B9D2 (B9 domain containing 2)
- C2CD5 (C2 calcium dependent domain containing 5)
- C6orf62 (chromosome 6 open reading frame 62)
- CA4 (carbonic anhydrase 4)
- CAP2 (cyclase associated actin cytoskeleton regulatory protein 2)
- CTF1 (cardiotrophin 1)
- DSG2 (desmoglein 2)
- DTL (denticleless E3 ubiquitin protein ligase adapter)
- FOXC2 (forkhead box C2)
- GAPDH (glyceraldehyde-3-phosphate dehydrogenase)
- GLP2R (glucagon like peptide 2 receptor)
- HDAC6 (histone deacetylase 6)
- HSD17B11 (hydroxysteroid 17-beta dehydrogenase 11)
- IDUA (alpha-L-iduronidase)
- KIF14 (kinesin family member 14)
- LAMB4 (laminin subunit beta 4)
- MBNL1 (muscleblind like splicing regulator 1)
- MNAT1 (MNAT1 component of CDK activating kinase)
- NOTCH1 (notch receptor 1)
- PSMD10 (proteasome 26S subunit, non-ATPase 10)
- RAD50 (RAD50 double strand break repair protein)
- SLC29A1 (solute carrier family 29 member 1 (Augustine blood group))
- SLC35A1 (solute carrier family 35 member A1)
- TMT1A (thiol methyltransferase 1A)
- UBE2C (ubiquitin conjugating enzyme E2 C)

Down-regulated or lower (23):
- HTR2C (5-hydroxytryptamine receptor 2C)
- COCH (cochlin)
- CREM (cAMP responsive element modulator)
- MSX1 (msh homeobox 1)
- ZNF83 (zinc finger protein 83)
- ZNF821 (zinc finger protein 821)
- ATXN10 (ataxin 10)
- DUSP4 (dual specificity phosphatase 4)
- EMC8 (ER membrane protein complex subunit 8)
- IDS (iduronate 2-sulfatase)
- AKTIP (AKT interacting protein)
- NR3C2 (nuclear receptor subfamily 3 group C member 2)
- AKAP13 (A-kinase anchoring protein 13)
- AKT1 (AKT serine/threonine kinase 1)
- DNASE2B (deoxyribonuclease 2 beta)
- NR3C1 (nuclear receptor subfamily 3 group C member 1)
- BTD (biotinidase)
- ZNF148 (zinc finger protein 148)
- EHD3 (EH domain containing 3)
- CCHCR1 (coiled-coil alpha-helical rod protein 1)
- COPZ1 (coat protein complex I subunit zeta 1)
- COX5A (cytochrome c oxidase subunit 5A)
- CDKN2D (cyclin dependent kinase inhibitor 2D)
